Organism: Mus musculus
Source: BioGRID ORCS
Library: GECKO v2 (mouse) (CRISPRn, knockout, Cas9)
Format: Pool, negative selection
Genes scored: 764
Analysis: MaGeCK
Study: Norton JP (2021), PMID 34016692

Hits (764):
Psma4, Cct4, Ppp1r8, Ftsj3, Phb1, Mms22l, Fnta, Prmt5, Rps15, Rpia, Adsl, Snrpe, Gpn3, Rpl23a, Ewsr1, Polr3h, Tuba1b, Ddx59, Rps3, H4c18, Paics, Rpusd4, Snu13, Rpl13a, Polr2c,
Kansl3, Grwd1, Flii, Atad3a, Gatb, Heatr3, Cad, Phb2, Rps15a, Upf1, Chchd4, Pop1, Polr3k, Bcl2l1, Naa20, Wdr77, Tcp1, Ndufs2, Gm5796, Hnrnpu, Vps28, Kat8, Urod, Rpl12, Vps25,
Mrpl57, Gps1, Rbbp4, Dars2, Nup43, Ash2l, Mtif2, Tubb5, Impdh2, Pno1, Rps27rt, Plk4, Atp2a2, Cdin1, Ndufa1, Sepsecs, Pabpn1, Nedd8, Cul2, Mrpl4, Dctn5, Nol11, Snrpd1, Rpl14, Gabpb1,
Ciao2b, Tkt, Ints14, Rngtt, Mdn1, Dkc1, Ddx39b, Eef2, Kti12, Lars1, Psmb4, Polr2h, Rpl10, Espl1, Lars2, Eif3f, Mrps14, Aldoa, Sec13, Gm2026, Rpap2, Hspa5, Mtg2, Rpl30, Mcm3ap,
Tamm41, Wdr5, Eef1a1, Ddx10, Tars2, Snrpa1, Cpox, Mrpl36, Nhlrc2, Zzz3, Rps12, Eif6, Mrpl41, Rpl7, Tpt1, Ubl5b, Rps17, Mrpl23, Fdx2, Rps13, Pstk, Irs2, Npat, Polr2l, Sacm1l,
Smc3, Uqcrb, Anapc1, Pfdn1, Rfc4, Psmd4, Pes1, Tsr2, Rpl39, Rpl9, Cdk1, Imp3, Mrpl17, Cyc1, Slc7a5, Terf2, Hdac3, Thap11, Hmbs, U2af1, Ppcs, Mettl1, Gtpbp4, Sfpq, Dhps,
Mrpl21, Hsd17b10, Psmd6, Znhit2, Rpl36a, Pnkp, Psmc5, Ddost, Atp5pd, Mis18a, Nampt, Rad21, Qrsl1, Cdc45, Gfer, Slc7a6os, Spin2j, Ppil1, Elob, Bub1b, Ddx56, Rpl21, Wdr26, Mrpl43, Apex2,
Cdipt, Ssbp1, Nup160, Yju2b, Tsen54, Crnkl1, Dut, Tbcb, Nop58, Ints9, Wdr55, Skic8, Birc6, Rbm25, Gm5797, Cct6a, Uspl1, Taf1c, Ints11, Lyrm4, Rps29, Ttc27, Sem1, Rack1, Mthfd1,
Ndufaf5, Btbd35f15, Vmn2r37, Rpl26, Urb1, Hypk, Dnm1l, Prdx1, Bard1, Nop56, Med17, Yy1, Tbcd, Tsg101, Rpl17, Pwp1, Rbx1, Cdc16, Hnrnpk, Mrpl20, Gcsh, Krr1, Stip1, Rrp7a, Rtcb,
Las1l, Plk1, Ppan, Dclre1b, Dcaf7, Bap1, Ciao3, Atxn10, Mcrs1, Crcp, Mterf4, Amd1, Nars2, Vmp1, Ahctf1, Rtf2, Slc25a51, Zfp207, Nfib, Rpl7l1, Gclc, Suds3, Btbd35f12, Taf11, Actr2,
Lonp1, Hus1, Hgs, Gar1, Mogs, Polr2i, Sbds, Iba57, Timm23, Psmc4, Mcm6, Ctps1, Rad9a, Atr, Rpl31, Dars1, Ppp4c, Ndufaf8, Chek1, Rps4x, Prpf19, Eif2b5, Thoc3, Ccdc86, Nup205,
Gm3411, Brca2, Metap1, Dna2, Taf1, Med11, Slc2a1, H3c13, Ints7, Fcf1, Dolk, Dpagt1, Gpkow, Uba2, Fen1, Mon2, Nudcd3, Sap18, Rptor, Dcps, Pias2, Rad1, Ankrd40, Haus4, Taf1d,
Lsm7, Pnisr, Pam16, Atp6v0b, Txnrd1, Cdk9, Ciao1, Rps11, Mat2a, Suclg1, Rpl23, Sys1, Vps18, Spc24, Aatf, Snrpg, Or7a42, Mir1970, H2bc8, Ndufaf3, Lrr1, Ythdc1, Gins4, Hspa8, Exosc7,
Wdr75, Ndufa2, Cars1, Ncbp1, Ndufa3, Exoc5, Mup13, Ttf1, Supv3l1, Pars2, Ddx51, Eif5a, Lsm10, Cops5, H3c4, Ppp2r1a, Ints4, Gtf2f2, Cdc26, Orc6, Ddx1, Lias, Crb2, Txn2, Hscb,
Cpsf3, Mrps10, Pak1ip1, Rbm27, Pfdn5, Ssu72, Rps19, Chordc1, Exosc4, Zfp407, Rps23, Cks1b, Fau, Afg2b, Rpl8, Arl2, Tpk1, Tmx2, Dtl, Gnl2, Tfrc, Rps6, Pgls, Ppp4r2, Eloc,
Cops4, Pgd, Rrp12, Rnf40, Erh, Atp6v1d, Ran, Vps29, Pold3, Rrp1, Cse1l, Uba52, Rpl7a, Ruvbl1, Tardbp, Eif3d, Paxip1, Pdcd2, Med8, Gins2, Cstf3, Twnk, Rps20, Polr3c, Mcm7,
Cox5b, Pop7, Pwp2, Trappc3, Pot1a, Rpl32, Alg1, Mrpl44, Cox7b, Zbtb8os, Dhx9, Gtf2h2, Gmppb, Pelp1, Pdcd7, Mybbp1a, Cdc20, Eral1, Lage3, Elac2, Ddx54, Btbd35f20, Tpi1, Eif2b2, Rpl6,
Cog5, Eif4a3, Ndufv2, Hars1, Dbr1, Nr2f2, Dctn2, Slc3a2, Utp4, Nosip, Gm4567, Uba6, Rmp24, Heatr1, Rnaseh1, Rpl28, Rps25, Pdxk, Vcp, Shq1, Rps2, Rabif, Atp6v0d1, Rps14, Setd2,
Uqcc2, Mrps25, Bnip1, Rpp21, Wdr74, Dctn3, Isca2, Gtf3c5, Trnt1, Psma5, Ndufa6, Rbm15, Vps51, Dhx33, Anapc11, Mars2, Get1, Ik, Ccnb1, Tma16, Pfas, Rpl37a, Rad51, Msto1, Yrdc,
Nxf1, Cept1, Rcc1, Alg11, Mrpl35, Coasy, Vmn2r49, Clns1a, Tra2b, Timm13, Seh1l, Ncaph, Nfs1, Gins1, Znhit6, Pold2, Nsf, Eftud2, Usp9x, Exosc3, Mrps21, Yae1d1, Snip1, Ndufb8, Zwint,
Cenpa, Oip5, Ercc2, Nop2, Fdps, Potefam3e, Prim1, Trmt112, Nsmce4a, Polrmt, Nop10, Mrps15, Rpl13, Smc2, Glrx5, H2ac11, Fars2, Pold1, Srp9, Mtbp, Gabpa, Taf8, Cs, Fbxo5, Mrpl28,
Gnb1l, Dimt1, Serbp1, Cdk12, Trrap, Slc25a19, Lsm2, Rpap3, Prorp, Exosc2, Hsp90ab1, Cenpw, Mrpl49, Rps28, Ipo7, Eef1g, Exosc1, Flvcr1, Rnaseh2b, Rbm22, Vmn2r-ps158, Cpsf2, Atp5pb, Psmg3, Isg20l2,
Cenatac, Cox7c, Ppcdc, Xpo5, Polr1h, Cct2, Mrpl30, Strap, H2bc14, Nob1, Rfc3, Gm10220, Tinf2, Arfrp1, Arid1a, Srrm1, Mrps18a, Toe1, Prpf38a, Chd4, Aamp, Dck, Chaf1b, Acad9, Sumo2,
Tubd1, Srp72, Rpl19, Rfc2, Thoc1, Atp5if1, Fbxw11, Ptpn11, Crls1, Wdr33, Wrap53, Or5p58, Tiprl, H2ac8, Hccs, Bod1l, Hyou1, Dctn6, Rad51d, Adat2, Csnk2b, Pmvk, Dtymk, Lsm3, Ncbp2,
Sod1, Rpl38, Haus7, Riok2, Atp5mf, Septin7, Med26, Ndufaf1, Orc1, Stx5a, H2bc24, Eif4a1, Snrpb, Rpl34-ps1, Naca, Ybx1, Emg1, Snrpf, Cycs, Cfap69, Taf2, Uba1, Hmgcs1, Dmap1, Noc4l,
Cct5, Uhrf1, Pkmyt1, Rbm48, Copb1, Rpl35, Nrf1, Mir669c, Rpl4, Atp6v1h, Polr3e, Rnaseh2a, Rpl27, Kdm8, Psmc3, Rbm17, Abcb7, Rsl1d1, Dis3, Mvk, Cpne9, E4f1, Mcm4, Ears2, Zc3h8,
Ube2i, Rps27, Prkra, H4c4, U2af2, Vps35, Ccnq, Mrpl22, Dhfr, Tuba1a, Mir466d, Mir8111, Psmb1, Snrpd3, Zpr1, Fam98b, Nsmce2, Tk1, Taf1b, Ice1, Samm50, Scap, Hdac8, Ddx47, Anapc5,
Uvrag, Xrn2, Cnot3, Nopchap1, Atp6v0c, Snrpd2, Tars1, Eprs1, Fh1, Cct8, Hinfp, Vmn2r33, Rpa1, Rab10, Rfc5, Gm6121, Txn1, Tprkb, Aasdhppt, Tyms, Ecsit, Ogt, Mrps30, Rnf20, Alyref,
Ctdsp1, Ptpa, Snf8, Atp5me, Iars1, Ccnh, Nelfb, Arpc4, Zbtb35, Mipep, Prpf40a, Mrpl33, Banf1, Psmd13, Pelo, Mis12, Rpl35a, Gemin6, Pfn1, Cenpm, Cox11, Dad1, Ddx52, Ddb1, Vmn1r128,
Polg, Unc50, Noc2l, Naa30, Vmn1r257, Slc43a2, Sde2, Eif3l, Ndufb3, Psmb6, Trmt5, Thap12, Cstf1, Dgcr8, Coq4, Cops3, Macroh2a2, Vars2, Mcm3, Brf1, Ndufb5, Ttk, Rplp2, Mms19, Wee1,
Copa, Wdr3, Sptlc2, Ubl5, Taf10, H3c7, Alyreffm11, Zfp987, Vmn1r119, Spin2d, Alyreffm4, Rpl34, Vmn1r114, H2ac23

Screen: Cell-essential genes in Rb1/Trp53-deleted SCLC mouse
Authors screened for gene necessary for SCLC cell growth
Cells: Rb1/Trp53-deleted SCLC mouse (small cell lung cancer)
Setup: Timecourse, 12 Doublings
Phenotype: cell proliferation
